VRK3 knockdown 96h HEPG2
Homo sapiens, Enrichr library L1000 Kinase and GPCR Perturbations

Set type: genes differentially expressed after knockdown, knockout, mutation or overexpression of the named gene
Resource: https://clue.io/

Up-regulated or higher (300):
ZPR1P1, NRL, SLC16A8, BCL2L10, LARGE1, TBX1, HCG9, ADGRB2, ANKS1B, MTNR1A, MZF1, SUPT20H, EXD3, CACNA1G, TRMO, SCAND2P, FUT5, HR, E2F2, RAI1, ELP6, SLC6A11, KCNB2, SPAM1, WNT11,
HDGFL3, LPAR4, SOCS1, MMP15, GDF15, OSBPL10, PRAMEF12, NOVA2, JRK, TSPAN8, BICDL1, MINDY2, LZTS1, DYSF, ARHGEF15, PRKAR1B, THG1L, PIWIL2, SYDE1, KCNK10, ZNRF4, P2RX2, THRA, SNAPC2, MYO19,
EDA2R, DTNB, ZNF8, TBR1, SLC25A17, GEMIN7, TREML2, DIO3, RAB11FIP3, CLCC1, ZNF222, KNOP1, PEX12, GPR107, ADGRB1, FLJ20712, KMT2D, SLC24A2, PRR5, TNXB, HOXA3, TIAL1, CPLANE2, PIN1P1, PCDHGA3,
ZSCAN32, ZNF324, ISG20L2, INPP4B, PDCD1, SCN10A, NEUROG1, PDGFB, RRN3P1, SLC35F6, ANGEL1, PQBP1, TSR3, DHX34, IRAK4, ELK1, MKRN7P, CALCR, NDUFAF7, TSPY1, NHEJ1, GPR4, CSNK1E, KCNA10, MAP2K5,
N4BP1, BARX2, RUNDC3B, OR10H1, FMO6P, FLJ13224, TTC23, BTN2A3P, MBOAT7, IFT54, LINC00115, HCN2, OSBPL7, RBM48, PKNOX1, FKBPL, RPS28, C22orf31, TECTA, SOCS3, HES2, ZNF142, DCAF4, FAM66D, FAM204A,
FAM131B, HRH2, STOML1, BET1L, MRPS11, CDKN2D, GSTCD, KLHL35, CDC14A, SHH, LOC145678, RAPSN, FBXL18, LAGE3, SLC5A5, GRTP1, ADPGK, NPY6RP, ADRB3, SIRT4, TMEM94, WNT2B, ARHGAP1, MYH15, HDAC11,
GLP1R, ABO, UBOX5, TSEN34, GSTT4, ZBTB7B, OXT, WRNIP1, IQCK, NPFF, BICRA, REEP2, ZNF236, GPT, FOXP3, ZNF200, UBFD1, PAOX, TLX2, OCRL, ZNF778, TUBGCP2, CRHR2, MYH14, CCDC40,
TBC1D13, ECSIT, GRIK1, RBFA, KCNC3, P2RX3, PAFAH2, ELL, OR7E24, EXOC7, NCR1, CASKIN2, MRTFA, NEU2, MTMR3, GAP43, NCOR2, ZNF576, TTLL5, RREB1, GSTZ1, VPS50, GBF1, THTPA, NAA60,
PCDHB6, MTERF4, RAB40C, BTRC, CIB2, MMP24, LOC100507164, APP, SIRT6, ASIC2, TAOK2, ZNF500, POLDIP3, RNF5, SBNO2, PRKCQ, C6orf120, FSCN2, KATNIP, SEMA7A, APEX2, BMP1, LPCAT3, KIF1C, CCT5,
AP4S1, MVB12B, CYB561, ACR, FLJ42627, CAPN5, ZNF324B, WARS2, PPP2R2B, LINC00652, HOXC10, TRO, RPL7, LOC100134713, PPP2CB, LMX1B, RANBP17, RPGRIP1, GTPBP1, TBX2, GPR27, B3GAT1, P4HTM, STARD8, HTR1F,
CXCL2, MAU2, ZBTB40, RHO, FAM182B, MAPK8IP1, WIF1, IL12RB1, PRPF31, CHRNA2, CDH9, NSD1, HACL2, WDR25, ABL2, PTGER1, COQ7, LOC100506571, NHLRC2, FZR1, HLA-DOA, ABRAXAS2, OGT, ABHD8, MRM1,
KLHL25, QPCTL, VPS33A, DBF4B, BIN3-IT1, WIZ, TEX13A, GLRX3, PDPN, ARMH3, ADM2, ZNF205-AS1, MYCN, NGB, KIF25, LINS1, PEX16, ZFTRAF1, PTPRU, OR2H1, RPS3A, SLITRK5, RLBP1, COX16, RPA4

Down-regulated or lower (300):
TAS2R7, SLC6A2, PRSS53, ATP2C2, NOL10, FCN2, SLC5A4, USP36, GLRA1, MAPK1IP1L, MTR, F2RL3, MARS1, VAC14, PBRM1, ZNF391, PSMD9, EVI5, RPS4X, EDDM3A, LIMK1, CFAP298, MAL, IFNA10, SCN2B,
ZC3H15, TAS2R4, ASMT, RPS15, ARCN1, GIPR, PRKN, ITGB1, HIPK3, HOXD12, BRD7P3, BOK, SEC22A, MRPS28, CHRNB3, KSR1, POLR2C, SLC25A3, PTGDR, CHRNE, BAZ1B, FGF16, ZNF639, PIDD1, RGSL1,
HCRTR1, RAB7A, LIM2, DIAPH3, MAPK4, NAGLU, GPR45, N4BP2L2-IT2, MRPS18C, COL19A1, ACTG1, SMIM2, ART3, STRN, SYT5, CYP19A1, YWHAH-AS1, FN1, METTL5, GDAP2, KRT36, MRGBP, TSC22D2, ADAM5, KCNJ14,
SPTBN4, CNGB3, DPY19L1P1, NUDT7, ATAD5, SETD2, AAK1, SIGLEC5, RPS13, ZFX, G6PC2, JPH2, SMO, BTG4, HYDIN, FH, MDM2, GRAP, RRH, SLC23A2, AMELY, KCNK15, OPRM1, RDH8, SLC19A4P,
SFMBT1, HTR3B, SBNO1, TNFSF12, GIT2, SAFB2, ADCY10, MIA2, IKBKG, ERCC3, LAP3, OR7C1, RIPPLY3, SETD1A, KCNA2, P2RY2, CRACDL, LRRC37A4P, INSRR, SORT1, GPATCH4, COG2, ADAMTS6, ATP5F1B, DNAH2,
AKTIP, CALM2, RPL10, KIF25-AS1, MRPS14, HUWE1, RPL24, TRIM46, EXOC6B, TXNRD2, RPL30, CDKL5, YIF1B, PREX2, TMEM238L, UCP3, ZNF695, HOXA2, OR5I1, SLC25A30, ADRA1A, ANXA2P3, NPHS1, GPR25, NSL1,
PLSCR2, TPT1, CFL1, DCAF17, HTATSF1, SLC1A6, PSMD2, SELL, MTNR1B, KLF12, ICMT, RPL3, TRIM48, TBL1Y, CARS1, PTPRJ, DPYSL2, IL2, PCNP, NOP56, MTA2, COPB2, HOXC6, SLC2A4, LGI2,
ZNF771, GDNF, LRP5, PBX2, PPP1R3A, HNRNPUL2, CCT8, TAFAZZIN, ASIC4, QSER1, SDK2, FBXO24, ABCD2, RPS7, RPS29, BUB1, PPIG, SSX7, KRT23, CNBP, KPLCE, EIF5B, ST8SIA2, HIF1A, OR7E19P,
SNX4, THRAP3, AKIRIN2-AS1, RPS6, ERAP2, AHCYL1, FNDC8, CMC2, CEP104, HNF1A, DTWD1, XYLB, DLG4, VPS4A, CPLX2, ZNF696, TAS2R9, GPR31, RFWD3, COLQ, MAP7D3, NMT2, DELEC1, GMPS, CIAPIN1,
NACA, DNAJC28, CLOCK, RPL23AP53, SNED1, PRDM9, MYEF2, RPS27, MCF2, TBC1D1, SLC49A3, KRT76, HABP4, LPAL2, SARDH, NIN, IFNA2, GABRA6, PDE12, MUTYH, CCDC134, DYRK1A, IARS2, PPFIA1, AP4E1,
ABCB11, LHB, GPR162, ANKRD26, ETV3, CBL, TMLHE, LINC00474, ATF6B, EEF1G, TAS2R16, CHRNA6, PLIN2, ADAM20, AGFG2, SURF1, LBX1, PLCH1, MTMR10, SNTA1, TGFBRAP1, FOXC2, SAFB, SSB, TXNRD3,
TRAV8-3, FOXE3, RPL9, FUT7, MKRN2, MYH6, ZNF821, ST3GAL4, BCL2, AGAP2, JMJD6, RASSF8, SMG7, DOCK5, MGAT5, GPX5, RPS3, ATP5MC3, TTLL3, MAPRE3, TRPC3, BMP3, SLC12A3, GP6, MYO3A
